Organism: Homo sapiens
Source: CM4AI KOLF21J CRISPRi Gene Perturbation Atlas, Harmonizome

Up-regulated genes (219):
CLDN14, KL, SS18L2, DMP1, GDPD3, VCAM1, ST8SIA4, DMBX1, CCDC197, DIO1, CD8A, OR52A5, FXYD6, CD68, XCL1, GAD1, SLC45A2, SLC6A16, NXNL2, CHRNB3, RFFL, GALNT5, TPRG1, RBP5, SDC4,
SOBP, CHRND, FCRLB, TUT7, FZD5, CCDC163, RSPH1, KLHDC7B, KCTD5, HSPB6, SPMIP7, SLC9C2, DLX3, WNT4, LEP, BHMT2, RHAG, PAX9, FAM90A26, EMC8, PKD2L1, ZNF441, SLC51B, MAP1LC3C, CARNS1,
TSPAN12, GALNT16, TEX38, ZBED6, TBX1, MYH13, RIT2, EZHIP, ABCC11, JCHAIN, ZNF19, THTPA, ATP2A1, IGIP, ARHGAP20, SURF2, P2RX6, NPAP1, TEX13C, LRTM3, ERAP2, PARP15, TBXT, XAF1, PYCR2,
ZNF518B, SEMG1, SNX10, ALDH1L1, DPRX, ARGFX, MT2A, ANGPTL6, TTLL11, SERTM2, ASCL5, C19orf38, SLC10A6, PCDH12, LST1, AKAIN1, RSPO3, CDKN2D, PLA1A, ZNF71, FAM216B, PASD1, C11orf87, GNG5B, SULT2A1,
IGFL2, UCKL1, KHDC3L, EFNB2, EXOC1L, WNT2, TMEM156, IFNK, RASAL3, SP4, SIRPG, EGR3, SYTL4, IHO1, OR8D1, THEMIS, ZNF629, DND1, NRGN, MAEL, RDH8, CSE1L, MMP13, PTH, ACKR3,
LCN12, KLK9, LMOD3, LRRC38, DUXB, GNRHR, WNT8B, TAS2R43, SLX1A, PLET1, TAFA3, YTHDF3, NAT16, BCAR1, MRLN, ROBO4, SPMIP9, RAG1, CCN3, NANOS3, VWC2, KCNG2, NFIB, SLC5A6, CEACAM6,
BMP3, KCNB1, KCTD4, MUSK, CLCA1, ATOH1, GPR37L1, MLC1, FMR1NB, RGL4, PIWIL1, OR13H1, SPDYC, TRIM15, DBX2, ARSF, SLC46A3, TBX15, CAMKV, ZAP70, SERPINB8, S100Z, PTH2, SV2B, NPC1L1,
CDKN2A, MYLK, IL31RA, TNFSF15, CSAG2, P2RX1, MAGEA12, NSG2, RPS27L, CD274, CABP5, PCP4L1, SPAM1, SHOX, CERKL, SEC14L3, POU3F2, CAPN9, MCHR2, SLC26A6, OR2AJ1, PHACTR3, PRAC2, PCDHGA7, OR56B4,
C15orf62, SLC25A23, PLAAT4, PDE6C, MUC7, NANOGNB, IL2RA, TRIM7, OR56A1, TRIM6, ASAH2, NFE2, TEX29, THSD8, GPKOW, MRPL30, C4orf17, SLC6A17, SEPTIN14

Silenced gene: ZNF300
